# ERBIN

Organism: Homo sapiens
Source: Harmonizome dataset LINCS L1000 CMAP CRISPR Knockout Consensus Signatures
Set type: gene perturbation
Association: gene-gene associations by differential expression of gene A following perturbation of gene B
Measurement: gene expression by L1000 assay

Increased expression (249):
ALCAM, NFATC3, RPS4Y1, TGM2, CSGALNACT1, NEBL, S100P, MAP7, ID1, SRC, TBX3, SORBS2, GALC, CCN2, LIMCH1, SYNM, SIK1, ATP8A1, CYP4B1, FAIM, CYP1B1, OLFM4, CXCL1, NTRK2, MAP3K5,
SCGB1A1, PDE4D, AGR2, NR2F1, PBX1, NDNF, PDE4B, PCDH9, XK, SLC39A8, IRS2, SVIL, ELAPOR1, RPS6KA2, PTCH1, DACH1, NLRP2, RHOB, CDS1, BASP1, MID1, WIF1, STAT3, METRN, ZNF423,
MAP2K6, ADCY3, COL4A6, SLC5A6, SRGN, PRUNE2, TARDBP, EPB41L4B, KCNJ2, RARRES1, SPAG1, VWF, RFC5, SYNE1, COL4A5, TRIP13, COL4A3, LGR5, MYCL, DLGAP5, KIF20A, MYH11, PTGES, TPD52, LGALS1,
MB, PLPP3, SLC22A4, EFNB2, DIXDC1, SORL1, AKAP8, MYO5C, ABLIM1, MAGEA3, WFDC1, GLG1, ZBTB38, LANCL1, PRKCZ, RCAN1, GNPTAB, FMO2, JPT2, PALLD, LTF, MMP12, ALDH1A1, LAMP3, CHRDL1,
WFS1, NR3C1, SPOCK1, TACC2, NR4A1, HNRNPA0, BIN1, NCAPD2, GCLC, AKT3, MLPH, UNC13B, TSPAN13, SLAMF7, EDN1, CDC42EP3, PDE4DIP, GPSM2, ID4, SORD, KLF9, SYT1, IKZF1, NKX2-1, LUC7L3,
EPHB2, PIR, ITGA8, CEP70, GPM6B, DIPK1A, IQCE, PIGB, WEE1, NR1D2, CH25H, EXPH5, LRIG1, ALDH5A1, HTATIP2, MYB, WASHC4, STXBP2, QDPR, IL7R, AGPAT5, CHN1, TLE4, SEMA3C, ACSL5,
DPYSL3, PIP, ZNF589, ERBB2, LCK, SLCO1B3, CDH17, IRF6, NAV2, CEACAM6, PUF60, TMC5, PLN, CCNA2, TMEM106B, DDAH1, ZCCHC14, PRAME, PTPRN2, ALDH1A2, CHKB, ZDHHC11, DNAAF1, HMGCS2, CHD7,
TOB2, CCNF, GPX2, MARCHF8, APOD, PPP3CA, LAMC2, HLA-DQA1, CD38, PBX3, TMEM204, BBOF1, ESRP2, LY75, TSPYL5, CEP55, COL21A1, SPOCK2, CIT, OSR2, PLA2G7, NPR3, TMPRSS2, RPS6KA5, CRELD2,
SRD5A1, GNAL, ARL4A, QPCT, EIF2AK2, IL20RA, CNTN1, UFL1, SLC26A2, ALDH3A1, CDK5RAP3, ETS2, PPP2R5C, DKK1, KRT18, CEP15, TFF3, CDC42EP4, FEZ1, TCIM, BCLAF1, FZD6, NFIB, GZMA, KRT81,
COQ2, NUCKS1, EDNRA, PAPSS2, ATP10B, TOX3, OTULINL, PID1, AXL, SPAG16, NEDD9, HGSNAT, ADGRA3, HPGD, DHRS3, LEPR, ZBTB18, IL27RA, PON2, SRSF6, SYNE2, PACSIN2, FTO, PDZD8

Decreased expression (250):
DNAJA3, CA2, NPY1R, CLTB, SELENOP, ASS1, DEFB1, IGFBP5, TM4SF1, CHAC1, KLK7, BEX1, AMDHD2, GNAS, NRN1, SPRR1B, MT1G, MT1H, FABP5, CYB5A, SNHG32, WT1, PLK2, CA12, CP,
PITX3, KLK5, PI3, APOA1, CCNG2, MT1E, BEX4, CXCL14, ZNF91, POLR2D, PTGER3, DHRS2, IPO13, FOXD1, PAM16, GSTM3, MT2A, GOLT1B, S100A9, PLAAT3, HBD, SST, MAFB, LRRC17, FN1,
SERPINA5, UGT2B28, DDIT3, SPON2, TFPI, TNS3, AK2, CXCL10, SULT1C2, MXRA5, ARHGEF3, THBS2, ZNF415, MT1HL1, EIF5A, FAM162A, PLIN2, STC2, DOK5, TNFSF10, GADD45A, ZNF43, PHLDA1, CITED2, LOX,
CTSD, SERPINB2, CNOT4, VCAM1, NSA2, HSD17B2, BPHL, IL1RN, CDH16, ZIC1, TFF2, PPP1R1A, RALB, TAF9, SPINK2, PKD1P1, PHLDA2, CPVL, LYRM4, ELOC, RAB5IF, PRKAR2B, NEAT1, SELENOT, H2AC6,
PECR, EMX2, RHCG, PITX1, S100A2, ZNRD2, ATP6V1F, JPT1, LGALS4, CFI, SYNE3, MEA1, S100A8, UCHL3, HSPA6, CNIH4, RPS26, CALML3, F3, TIMM8B, DCTN3, INHBE, ATP6V1A, GLDC, F13A1,
GULP1, MEN1, KRT23, ATP5MG, DBN1, KLK8, PCK1, YIF1A, CX3CR1, PKM, CYTL1, CRCT1, RNF128, AHNAK, PDZK1, MT1X, FGF9, TIMM22, ZNF93, CSTA, ARF3, HK2, SERPINB1, BTK, SLPI,
MAP3K7CL, HOMER2, PTK2B, ATP6V1B1, ALB, SYNDIG1, PGAM1, TIMP3, FGFR1, SLC6A14, PPL, CST6, TNFRSF10B, MVP, ZNF83, CDKN1A, HEBP2, MRPL18, SERPING1, PLAAT4, EPS8, F2RL1, SPRR1A, AK4, UQCR11,
RPL26L1, DPP4, TRAPPC6A, PSMA7, KRT10, PPA1, TNFSF4, ANXA10, CGRRF1, CRYAB, KHDRBS3, SV2B, GALNT14, CD37, AFP, CMAHP, ACD, SLC2A1, FAM110B, MT3, SPRR2B, TMEM126B, MPC2, LAMTOR3, RGS2,
CYP17A1, SH3GLB1, IFI27, VEGFA, CDH6, SSBP1, MRPS33, BCAT1, EPHB6, MRPL22, CARHSP1, LSP1, RWDD1, KRT16, ACSS3, APOB, TNFRSF12A, GAP43, TTC1, KLK10, SPRR3, GNG5, H1-2, MT1F, FOXG1,
CD36, LGALS2, ARHGEF6, GTF2H2B, PYCARD, MARCHF5, CLEC3B, NIBAN1, SGCE, LRP8, NDUFAB1, NFE2, KRT6B, NOL3, CASP2, PTPRO, TMEM59, TFEC, GTF2B, NOX4, PFKFB3, COXFA4L2, COL6A1, SLC25A16, RAB7A

Link: https://ncbi.nlm.nih.gov/gene/55914
